Set: CPC011 PC3 24H-2-chloroadenosine-10.0
Species: Homo sapiens
Database: Enrichr library LINCS L1000 Chem Pert
Set type: genes differentially expressed after treatment with a drug or compound
Resource: https://clue.io/

Up-regulated or higher (66):
- ADCYAP1 (adenylate cyclase activating polypeptide 1)
- ADH5 (alcohol dehydrogenase 5 (class III), chi polypeptide)
- ADRA2A (adrenoceptor alpha 2A)
- ALDH3A2 (aldehyde dehydrogenase 3 family member A2)
- ARHGAP19 (Rho GTPase activating protein 19)
- ATP2B1 (ATPase plasma membrane Ca2+ transporting 1)
- ATP5F1D (ATP synthase F1 subunit delta)
- BIRC3 (baculoviral IAP repeat containing 3)
- CACNA1I (calcium voltage-gated channel subunit alpha1 I)
- CCND2 (cyclin D2)
- CDK10 (cyclin dependent kinase 10)
- CEP72 (centrosomal protein 72)
- CFH (complement factor H)
- CFLAR (CASP8 and FADD like apoptosis regulator)
- COX7C (cytochrome c oxidase subunit 7C)
- CYP2W1 (cytochrome P450 family 2 subfamily W member 1)
- DOCK6 (dedicator of cytokinesis 6)
- DPM2 (dolichyl-phosphate mannosyltransferase subunit 2, regulatory)
- ECD (ecdysoneless cell cycle regulator)
- ECEL1 (endothelin converting enzyme like 1)
- EPHX2 (epoxide hydrolase 2)
- ERLIN1 (ER lipid raft associated 1)
- FAM234B (family with sequence similarity 234 member B)
- GNG5 (G protein subunit gamma 5)
- HUNK (hormonally up-regulated Neu-associated kinase)
- IDH3B (isocitrate dehydrogenase (NAD(+)) 3 non-catalytic subunit beta)
- IFNW1 (interferon omega 1)
- IL16 (interleukin 16)
- IQCH (IQ motif containing H)
- ITCH (itchy E3 ubiquitin protein ligase)
- JAK1 (Janus kinase 1)
- KCNK5 (potassium two pore domain channel subfamily K member 5)
- KLK13 (kallikrein related peptidase 13)
- KRT5 (keratin 5)
- L1CAM (L1 cell adhesion molecule)
- LAMC3 (laminin subunit gamma 3)
- LOC100505650
- MAP2K2 (mitogen-activated protein kinase kinase 2)
- MEIS3P1 (Meis homeobox 3 pseudogene 1)
- MT1G (metallothionein 1G)
- MTMR7 (myotubularin related protein 7)
- NBR1 (NBR1 autophagy cargo receptor)
- NCR3 (natural cytotoxicity triggering receptor 3)
- NOS3 (nitric oxide synthase 3)
- NOX4 (NADPH oxidase 4)
- NPAS2 (neuronal PAS domain protein 2)
- NR0B1 (nuclear receptor subfamily 0 group B member 1)
- NRP2 (neuropilin 2)
- OGT (O-linked N-acetylglucosamine (GlcNAc) transferase)
- PIH1D1 (PIH1 domain containing 1)
- PIP4K2A (phosphatidylinositol-5-phosphate 4-kinase type 2 alpha)
- PNP (purine nucleoside phosphorylase)
- PPFIBP2 (PPFIB scaffold protein 2)
- PPIA (peptidylprolyl isomerase A)
- PPP1R13L (protein phosphatase 1 regulatory subunit 13 like)
- RAD50 (RAD50 double strand break repair protein)
- SPICE1 (spindle and centriole associated protein 1)
- TAF1A (TATA-box binding protein associated factor, RNA polymerase I subunit A)
- TAOK2 (TAO kinase 2)
- TCF3 (transcription factor 3)
- TCP10L3 (t-complex 10 like 3 (pseudogene))
- TGM2 (transglutaminase 2)
- UBOX5 (U-box domain containing 5)
- ZFAND5 (zinc finger AN1-type containing 5)
- ZSCAN18 (zinc finger and SCAN domain containing 18)
- ZSCAN2 (zinc finger and SCAN domain containing 2)

Down-regulated or lower (92):
ABCF1, ACO2, ADAMTS2, AK2, AKR1C1, ALDH9A1, ALPK3, AOX1, APOC1, APRT, ARIH2, ARL1, ARPP19, ATP9A, ATXN7L1, BABAM2, BLNK, BLOC1S1, BMP7, BSPRY, CADM4, CALR, CAPNS1, CASKIN2, CD84,
CDC16, CDK14, CDK9, CENPC, CLDN11, CLEC1B, CLN5, CNIH1, CNOT4, COL5A1, COMT, CPOX, CREB1, CRYZL1, CSNK1A1, CSPG4, CTNNA1, CTNND1, CTSD, DDR1, DENR, DFFB, DMAC2L, DNAJC1, DOC2B,
EDNRB, EED, EID1, ELAC2, ELF5, EML3, ENOPH1, EPX, ESRRA, EXOC7, FGFR2, GFPT1, GPATCH8, GPR161, HDAC6, HESX1, HLTF, HNRNPH2, HOXD10, IARS2, IFNA2, IQGAP1, KEAP1, KLHL21, LINC01565,
NHLRC2, NUP133, OXCT1, PCM1, PHGDH, PKD1L1-AS1, PLAAT1, PRR15L, RAE1, RAI14, S100A13, SH3BP5, STAT5B, TASOR2, ZC2HC1C, ZDHHC6, ZNF862
